Organism: Homo sapiens
Source: Enrichr library LINCS L1000 Chem Pert
Set type: genes differentially expressed after treatment with a drug or compound
Resource: https://clue.io/

Up-regulated or higher (137):
CCL25, CBLL1, UTP14A, GRIK2, DDX42, CCR9, TRAP1, NR1H2, LSM14A, ABI3BP, SLC27A3, DCAF10, AURKB, MAP2K2, C11orf71, TGFB2, DSC2, CALU, NCR3, DCUN1D4, ARL4A, MOCS2, NBR1, C2CD5, AASS,
FLJ42627, LOXL1, EI24, LAP3, NR0B2, ARG1, CDH15, HSPH1, ARHGEF3, TAF1A, P4HTM, PRPH, ABCA5, CRH, SYNGR3, NRG1, MT1G, PTK2B, PRCP, CFDP1, FER, NOX4, DAP, RNF34, CACNA1D,
ABR, CAV2, TJAP1, ODR4, HS2ST1, DKFZP434C153, TCP11L1, ITIH4, VWA7, HSF4, ACOX3, ZNF512B, NPAT, MRM1, EDEM3, TP53, FOXC2, RSU1, GFI1, CYP2E1, RAD50, CCR3, CDH3, NAXD, UBE2C,
RNF167, NR0B1, ATP5PF, EDNRA, ERG, FAM53C, OAT, ANP32E, SYNE2, ARG2, BTN3A3, FUT1, RTN3, SRSF11, BAP1, MPIG6B, CCND2, P4HA2, DST, CSF3R, ABI2, LILRB3, DDB2, AMZ2, HLA-DRB4,
COLQ, DUSP22, FBXO9, MARS1, MAGI1, BCL7C, INVS, WASHC3, GNL3L, NT5C, UBQLN2, AURKA, APOE, DICER1, GBE1, ANP32A, DDX19A, THY1, CHMP4A, HADHA, PMM2, HSD17B11, NCK1, HSP90B1, CCDC59,
FZD9, CASC3, CCDC177, INF2, ASRGL1, ZNF516, ARHGAP12, ANXA11, MEIS3P1, CRISP1, CDHR1, ASCL1

Down-regulated or lower (237):
ABCD1, ACAA2, ACSBG1, ACTB, ACTR5, ADAM17, ADAM5, ADAMTS2, ADCY1, ADCY2, ADGRB3, ADK, ADM, ADO, ADRB3, AKAP6, AKT1, ALAD, ALDH1A2, ALOX5AP, ANKRD13C-DT, ANO10, ANPEP, AOAH, AP1M2,
AP1S1, AP1S2, APPBP2, AQP1, ARHGAP33, ARHGDIB, ARID1A, ARL1, ASAP3, ASB1, ASIC2, ASPH, ATG12, ATP5MJ, ATP5PO, ATP6V1D, ATP8B2, ATRX, B4GALT2, BCLAF1, BHLHE40, BLCAP, BMP3, BMP5, BRCA2,
BRIX1, C22orf31, CACNB1, CADM4, CALM1, CALR, CANX, CAPN1, CAPNS1, CAPRIN1, CASK, CASKIN2, CCDC33, CCDC40, CCL5, CCNC, CCT8L2, CCZ1, CD47, CD55, CD63, CD69, CDC14A, CDC14B, CDC42BPA,
CDC42SE1, CDH18, CDKL5, CDKN2D, CEACAM5, CEBPE, CEP85, CHMP3, CHRNA4, CIAO1, CLCA2, CLDN7, CLEC7A, CLN3, CLTCL1, CMPK1, CNTNAP1, COL10A1, COL11A1, COL19A1, COL4A6, COL5A1, COL8A1, COMT, COPE,
COPZ1, COX7A2, CPNE3, CPNE6, CPOX, CPS1, CPSF7, CREBBP, CREBZF, CRYBB1, CRYGB, CRYGC, CSGALNACT2, CSNK2A1, CSPG4, CTNNA1, CTRB2, CTTN, CUL4B, DAXX, DCK, DCP1A, DEGS1, DEPDC5, DHRS12,
DHRS2, DICER1, DLD, DLG3, DNAJC1, DPF2, DPYD, DUSP3, EBP, EDNRB, EGFR, EHMT1, EID1, EIF4A1, EIF5A, ERVMER34-1, ETF1, EYA2, FAM50A, FH, FOXG1, FPGS, FPR2, FRMPD4, FUBP1,
FXYD7, GATA3, GCAT, GCG, GFI1B, GK, GNB3, GPLD1, GTF2A1, GTF2A2, H2AC6, H2AC8, HBB, HES1, HFE, HGF, HLA-DMA, HNRNPL, HOXB8, HROB, IDH2, IDH3G, IFRD1, IGF2R, IKBKE,
IL1R1, IL27RA, KCNN2, KDSR, KIFBP, KNL1, LINC00574, LINC01565, LSR, MARCKS, MYL9, NDUFS3, NENF, NGRN, NPAS2, NPRL2, NPRL3, NRF1, NRXN2, NTRK2, OR10J1, OXCT1, PEBP1, PGM1, PIGB,
POU4F2, POU4F3, PPAT, PPIL2, PRKACA, PSMC6, PTPN1, PTPRC, PUF60, PUM2, PVRIG, RAB3A, RADX, RPA1, RPL23AP7, RPL39L, RPN1, RREB1, RRP12, SHC1, SKIC2, SKP1, SNHG20, STAMBP, STAT5B,
SUGCT, SYNRG, TAF6, TIMM17B, TIPARP, TMCO1, TOP2A, TSPAN3, VCAN, WDR83OS, ZSCAN18, ZSCAN2

Gene list: CPC006 A375 24H-BRD-K52075040-44.4
